Repressor Double-Negative Coordinating Stemness GSE103074 1
Homo sapiens, Enrichr library RNAseq Automatic GEO Signatures Human

Study: GSE103074
Set type: genes differentially expressed between conditions of a GEO RNA-seq study

Up-regulated or higher (250):
ACSL4 ADAP1 ADCK5 AGR2 AKAP12 AKAP13 ALK ANK2 ANKRD11 AOX1 APOOL APP ARHGEF2 ASAP1 ATG4B ATG4D ATM ATP2B1 ATXN1L BACH1 BCAR3 BCAT1 BCL2L11 BCL7A BDNF
BNC2 C2CD2 C2orf69 CACNA1A CAMK2B CASD1 CCDC93 CLASP1 CLK1 CNNM3 CNOT12 COL13A1 COL4A5 CPSF4 CREBZF DDR2 DHDDS DLC1 DLGAP4 DMPK DSP DYNLRB1 E2F7 EEIG1 EFL1
ELAVL2 ELL2 EVA1A FAAH FAM133A FAM3A FASN FGF1 FGF13 FHIP1B FHL2 FOXA2 FRS2 FST G6PD GABRG1 GADD45A GALNT13 GARIN1A GARS1 GCNA GFOD1 GLIS1 GLS GOLGA8A
GOSR2 GRAMD1B GRID1 GTF2IP13 H2BC12 H2BC8 H4C8 HBEGF HGD HIP1R HIPK2 IDS IDUA IFIH1 IGBP1 IGSF5 IL18BP IL21R IL31RA ING5 ISG20 ITGB4 JAG1 KCNMA1 KIF18B
KIF21A KLF11 KLF6 KLHL15 KMT2B LINC02693 LPIN2 LRIF1 LTAP1 LTBR MAL2 MAN1A1 MAP2K7 MAP3K2 MAP4K4 MARCHF4 MAST4 MBD6 MCF2L2 MDM2 ME1 MECP2 MED13L MINAR1 MKNK2
MROH1 MROH2A MRPL44 MSN MT-CO2 MT-ND4 MVK NBEAP3 NBPF11 NBPF26 NCKAP5L NECAP1 NELFA NF2 NIBAN1 NOS3 NPIPB5 NR3C1 NR3C2 NSDHL NSUN5P1 NUDT19 OGT OSBPL8 OSGIN1
PAPPA2 PHKA1 PILRB PKD1P6 PKHD1 PKP4 PLEC PLEKHM3 PLK2 PPFIBP2 PPP6R1 PPTC7 PSAT1 PSD3 PTPN4 PTPRO PTPRU PTPRZ1 RAP2B RAP2C RAPGEF4 RBM43 RBM44 RERE REV3L
REXO1 RGMB RGS7 RND3 RNF149 RNF38 RNF44 RP1-161N10.1 RP11-1212A22.4 RP11-146E13.5 RP11-231C14.4 RP5-862P8.2 RSAD2 RSL24D1 SAMD4B SCN3A SDE2 SIRPB1 SLC6A9 SLC7A1 SMAP2 SMG1P3 SMTN SNRK SNX15
SPATA2 SPRYD3 SRGAP1 STC2 STK40 STYX SYT16 TAF1 TAF4B TBC1D20 TBC1D8 TENM1 TENT5A TFPI2 TLK1 TM4SF19 TMED4 TMEM119 TMEM154 TNPO2 TNRC18 TOLLIP TPBG TPD52L1 TRAF6
TRIB3 TRIO TULP4 UPF3B UPP1 USP34 USP40 UTRN VAMP3 VEGFA VEPH1 WDR44 XIAP ZBTB21 ZBTB40 ZBTB7A ZC3H12C ZC3HAV1 ZCCHC9 ZFP36L2 ZNF385D ZNF598 ZNF704 ZNF75D ZP3RP

Down-regulated or lower (250):
ABCB10, ACSS1, ADCY9, ADGRL1, AFAP1L1, AIF1L, AMACR, ANGPTL2, ANKS1B, ARAP3, ARHGAP23, ARHGDIB, ARHGEF40, ASRGL1, ASS1, ATP2B4, ATP5PB, ATP6V0E1, B4GALNT4, BCAS4, BNIP3L, BRINP1, C1orf94, CACHD1, CACNB3,
CAMKV, CAPN5, CARMIL2, CCDC24, CCDC69, CDH11, CDK2, CDKN2C, CELSR2, CEP126, CES2, CGN, CHST11, CHST14, CILP2, CLMN, CMB9-22P13.1, CNN2, CORO1A, CORO2A, COXFA4L3, CRABP2, CRIP2, CSF3, CXCL16,
CYP4X1, DBNDD1, DFFA, DNAH5, DNM1, DOK4, DONSON, DSG2, DUSP9, E2F1, EBF1, EEF1A2, EHF, EMP2, ENO2, EPB41L1, EPHB6, ESYT1, EXT2, F12, FAM111A, FAM169A, FAM78A, FAM90A28P, FBXO44,
FBXO6, FER1L4, FITM2, FOXA1, FRAT1, FREM2, FRY, FYTTD1, GATA2, GFPT2, GJA1, GLI1, GNAZ, GSTP1, HAS2, HHIPL2, HIGD1A, HIRA, HK1, HMGB1, HOXA10, HOXB13, HR, HSD17B13, HSD17B2,
IFT88, IGF2, IL18R1, INAVA, IQGAP2, ISM1, ITGB2, ITPK1, KCNK10, KCTD11, KHK, KIF5C, KLHL22, KREMEN2, KRT7, KRT81, LCN2, LHX1, LMNB1, LYPD3, MAGEA10, MAPT, MB, MCAM, MCC,
MCCC1, MGLL, MIMS2, MNMIP1, MOCS1, MPP2, MSRB1, NAA16, NAA38, NACC2, NCAPG, NDRG4, NECTIN3, NFATC2IP, NFE2, NHS, NLGN4X, NLRX1, NMRAL1, NOVA2, NPTXR, NR2F1, NRGN, NXPH4, OAF,
OBSL1, P4HA1, PAGR1, PALM3, PDGFB, PDZD2, PDZK1IP1, PFN2, PHOSPHO1, PI3, PLA2G7, PLEKHG2, PLEKHO1, POLD3, POLR3K, POU2F2, PPDPFL, PPFIA4, PRDX2, PRKD1, PRRT3, PRXL2B, PSMD5, PTGES, PTK7,
PTX3, PXYLP1, RAP1GAP, RASSF2, RBM47, RBPMS2, RFX2, RGS14, RIMKLA, RP1-152L7.5, RP4-706A16.3, RRM1, RTKN2, RXRA, S1PR5, SAPCD2, SCD5, SEMA3B, SEMA6A, SEPTIN5, SEPTIN8, SERPINA1, SETBP1, SFXN1, SHROOM2,
SIDT1, SLC22A3, SLC2A6, SLC43A2, SLC44A1, SLC48A1, SLC66A1, SLCO2B1, SLPI, SSBP3, ST3GAL2, ST3GAL5, STYK1, SULF2, SUSD4, SYNGR4, TCF7, TET1, THRA, TIMM23, TLE4, TMC5, TMEM106C, TMEM121, TNFAIP2,
TNIP1, TOMM34, TRIM14, TRIM2, TRIM31, TRNP1, TTPAL, TUBA1A, TUBB, TUBB4A, TUBG1, TXNDC5, TYRO3, ULK4, UMODL1, VNN2, VSIG10L, WDR54, WFS1, ZBTB42, ZNF365, ZNF675, ZNF681, ZNF737, ZNF91
